Organism: Homo sapiens
Source: Harmonizome dataset CMAP Signatures of Differentially Expressed Genes for Small Molecules
Set type: small molecule perturbation
Association: gene-small molecule associations by differential expression of gene following small molecule perturbation
Measurement: gene expression by microarray

Increased expression (100):
- AASS (aminoadipate-semialdehyde synthase)
- ADAM20 (ADAM metallopeptidase domain 20)
- ADAMTS13 (ADAM metallopeptidase with thrombospondin type 1 motif 13)
- ADGRD2 (adhesion G protein-coupled receptor D2)
- ADM (adrenomedullin)
- AGER (advanced glycosylation end-product specific receptor)
- APOL6 (apolipoprotein L6)
- ARAP1 (ArfGAP with RhoGAP domain, ankyrin repeat and PH domain 1)
- ASAP3 (ArfGAP with SH3 domain, ankyrin repeat and PH domain 3)
- ATP1A3 (ATPase Na+/K+ transporting subunit alpha 3)
- ATXN3 (ataxin 3)
- BAZ2A (bromodomain adjacent to zinc finger domain 2A)
- BCAT1 (branched chain amino acid transaminase 1)
- BRF1 (BRF1 general transcription factor IIIB subunit)
- BST2 (bone marrow stromal cell antigen 2)
- BTRC (beta-transducin repeat containing E3 ubiquitin protein ligase)
- BUB1 (BUB1 mitotic checkpoint serine/threonine kinase)
- C10orf95 (chromosome 10 open reading frame 95)
- C8orf44 (chromosome 8 putative open reading frame 44)
- CACNA1G (calcium voltage-gated channel subunit alpha1 G)
- CACNB1 (calcium voltage-gated channel auxiliary subunit beta 1)
- CACNG1 (calcium voltage-gated channel auxiliary subunit gamma 1)
- CAMK2B (calcium/calmodulin dependent protein kinase II beta)
- CAPZB (capping actin protein of muscle Z-line subunit beta)
- CCDC81 (coiled-coil domain containing 81)
- CD70 (CD70 molecule)
- CFAP45 (cilia and flagella associated protein 45)
- CHM (CHM Rab escort protein)
- CPED1 (cadherin like and PC-esterase domain containing 1)
- DLX2 (distal-less homeobox 2)
- DNAI2 (dynein axonemal intermediate chain 2)
- DNASE1 (deoxyribonuclease 1)
- DNASE2B (deoxyribonuclease 2 beta)
- DPP4 (dipeptidyl peptidase 4)
- DRD1 (dopamine receptor D1)
- ENOX2 (ecto-NOX disulfide-thiol exchanger 2)
- FAM86C1P (family with sequence similarity 86 member C1, pseudogene)
- FASLG (Fas ligand)
- FBXW10B (F-box and WD repeat domain containing 10B)
- FBXW4P1 (F-box and WD repeat domain containing 4 pseudogene 1)
- FGFR1 (fibroblast growth factor receptor 1)
- FLJ11292
- FOXG1 (forkhead box G1)
- FOXI1 (forkhead box I1)
- FZR1 (fizzy and cell division cycle 20 related 1)
- GGA3 (golgi associated, gamma adaptin ear containing, ARF binding protein 3)
- GNG3 (G protein subunit gamma 3)
- GRK5 (G protein-coupled receptor kinase 5)
- HCN2 (hyperpolarization activated cyclic nucleotide gated potassium and sodium channel 2)
- HOXC5 (homeobox C5)
- ICOSLG (inducible T cell costimulator ligand)
- KCNJ5 (potassium inwardly rectifying channel subfamily J member 5)
- KRT17 (keratin 17)
- LAIR2 (leukocyte associated immunoglobulin like receptor 2)
- LAMA4 (laminin subunit alpha 4)
- LEPR (leptin receptor)
- LTBP2 (latent transforming growth factor beta binding protein 2)
- MAOA (monoamine oxidase A)
- MED25 (mediator complex subunit 25)
- MEF2C (myocyte enhancer factor 2C)
- MMP25 (matrix metallopeptidase 25)
- MS4A1 (membrane spanning 4-domains A1)
- MTCP1 (mature T cell proliferation 1)
- MUC3B (mucin 3B, cell surface associated)
- NDST1 (N-deacetylase and N-sulfotransferase 1)
- NPAS2 (neuronal PAS domain protein 2)
- OVOL2 (ovo like zinc finger 2)
- PARD6B (par-6 family cell polarity regulator beta)
- PDE5A (phosphodiesterase 5A)
- PHC3 (polyhomeotic homolog 3)
- PHF20L1 (PHD finger protein 20 like 1)
- PIK3IP1 (phosphoinositide-3-kinase interacting protein 1)
- PLEKHF1 (pleckstrin homology and FYVE domain containing 1)
- PLEKHG3 (pleckstrin homology and RhoGEF domain containing G3)
- PLIN2 (perilipin 2)
- PNPLA3 (patatin like domain 3, 1-acylglycerol-3-phosphate O-acyltransferase)
- PTCRA (pre T cell antigen receptor alpha)
- PTGDR2 (prostaglandin D2 receptor 2)
- PVR (PVR cell adhesion molecule)
- QTMAN (queuosine-tRNA mannosyltransferase)
- RBFOX1 (RNA binding fox-1 homolog 1)
- RLN1 (relaxin 1)
- RPLP2 (ribosomal protein lateral stalk subunit P2)
- S100A8 (S100 calcium binding protein A8)
- SAG (S-antigen visual arrestin)
- SERHL2 (serine hydrolase like 2)
- SFI1 (SFI1 centrin binding protein)
- SIRT4 (sirtuin 4)
- SLC66A3 (solute carrier family 66 member 3)
- SLC9A5 (solute carrier family 9 member A5)
- SMAD1 (SMAD family member 1)
- SORBS1 (sorbin and SH3 domain containing 1)
- SULT4A1 (sulfotransferase family 4A member 1)
- TAOK2 (TAO kinase 2)
- TFAP2A (transcription factor AP-2 alpha)
- TGFB2 (transforming growth factor beta 2)
- TREX1 (three prime repair exonuclease 1)
- VPS13D (vacuolar protein sorting 13 homolog D)
- XYLB (xylulokinase)
- YPEL1 (yippee like 1)

Decreased expression (96):
- FBXL8 (F-box and leucine rich repeat protein 8)
- MAGEB2 (MAGE family member B2)
- H4C4 (H4 clustered histone 4)
- CDKN2D (cyclin dependent kinase inhibitor 2D)
- EHD3 (EH domain containing 3)
- DNAJB2 (DnaJ heat shock protein family (Hsp40) member B2)
- ALPK1 (alpha kinase 1)
- PLAC1 (placenta associated 1)
- KLHL25 (kelch like family member 25)
- XRCC2 (X-ray repair cross complementing 2)
- GATA4 (GATA binding protein 4)
- CERS4 (ceramide synthase 4)
- LHX6 (LIM homeobox 6)
- LYRM9 (LYR motif containing 9)
- SLC43A1 (solute carrier family 43 member 1)
- BEX4 (brain expressed X-linked 4)
- RPGRIP1L (RPGRIP1 like)
- HROB (homologous recombination factor with OB-fold)
- CTDP1 (CTD phosphatase 1)
- BMP15 (bone morphogenetic protein 15)
- DNAJA4 (DnaJ heat shock protein family (Hsp40) member A4)
- ATAT1 (alpha tubulin acetyltransferase 1)
- LRP2 (LDL receptor related protein 2)
- SH3BGR (SH3 domain binding glutamate rich protein)
- SLC47A1 (solute carrier family 47 member 1)
- VPS50 (VPS50 subunit of EARP/GARPII complex)
- ZNF747 (zinc finger protein 747)
- VWA5A (von Willebrand factor A domain containing 5A)
- MCC (MCC regulator of Wnt signaling pathway)
- PEX26 (peroxisomal biogenesis factor 26)
- SEC14L5 (SEC14 like lipid binding 5)
- ITGA3 (integrin subunit alpha 3)
- RNASEL (ribonuclease L)
- PRPH (peripherin)
- DDX54 (DEAD-box helicase 54)
- VAX2 (ventral anterior homeobox 2)
- PADI1 (peptidyl arginine deiminase 1)
- ATAD5 (ATPase family AAA domain containing 5)
- SUGP1 (SURP and G-patch domain containing 1)
- LAMP3 (lysosome associated membrane protein 3)
- EPB41L5 (erythrocyte membrane protein band 4.1 like 5)
- KRT6B (keratin 6B)
- PHC1 (polyhomeotic homolog 1)
- POLL (DNA polymerase lambda)
- TNS2 (tensin 2)
- KRT15 (keratin 15)
- SMARCD3 (SWI/SNF related BAF chromatin remodeling complex subunit D3)
- KIF13B (kinesin family member 13B)
- CDK3 (cyclin dependent kinase 3)
- IFT140 (intraflagellar transport 140)
- ZSCAN2 (zinc finger and SCAN domain containing 2)
- PHEX (phosphate regulating endopeptidase X-linked)
- H4C1 (H4 clustered histone 1)
- ZNF37BP (zinc finger protein 37B, pseudogene)
- JUNB (JunB proto-oncogene, AP-1 transcription factor subunit)
- TBC1D17 (TBC1 domain family member 17)
- HPX (hemopexin)
- NOCT (nocturnin)
- TYRP1 (tyrosinase related protein 1)
- TENT5C (terminal nucleotidyltransferase 5C)
- NPIPB3 (nuclear pore complex interacting protein family member B3)
- C1orf159 (chromosome 1 open reading frame 159)
- SLC66A1 (solute carrier family 66 member 1)
- IRF2BP1 (interferon regulatory factor 2 binding protein 1)
- ZFP69B (ZFP69 zinc finger protein B)
- LMO2 (LIM domain only 2)
- TOPORS (TOP1 binding arginine/serine rich protein, E3 ubiquitin ligase)
- IDI2-AS1 (IDI2 antisense RNA 1)
- ENTPD7 (ectonucleoside triphosphate diphosphohydrolase 7)
- PMEL (premelanosome protein)
- TMEM120B (transmembrane protein 120B)
- TRPC5 (transient receptor potential cation channel subfamily C member 5)
- H3C6 (H3 clustered histone 6)
- CYP2B7P (cytochrome P450 family 2 subfamily B member 7, pseudogene)
- GPRC5D (G protein-coupled receptor class C group 5 member D)
- APOLD1 (apolipoprotein L domain containing 1)
- CD83 (CD83 molecule)
- LZTS3 (leucine zipper tumor suppressor family member 3)
- LOC729164
- PLIN3 (perilipin 3)
- FLJ11710
- SKA1 (spindle and kinetochore associated complex subunit 1)
- CA5BP1 (carbonic anhydrase 5B pseudogene 1)
- GSTA4 (glutathione S-transferase alpha 4)
- RNF39 (ring finger protein 39)
- MBTD1 (mbt domain containing 1)
- SERPINE2 (serpin family E member 2)
- MRPL41 (mitochondrial ribosomal protein L41)
- IGSF1 (immunoglobulin superfamily member 1)
- PLA2G4C (phospholipase A2 group IVC)
- LHX1 (LIM homeobox 1)
- OSMR (oncostatin M receptor)
- MSI1 (musashi RNA binding protein 1)
- SMPDL3B (sphingomyelin phosphodiesterase acid like 3B)
- KREMEN2 (kringle containing transmembrane protein 2)
- NPFFR1 (neuropeptide FF receptor 1)

Gene list: pindolol-2238
